Organism: Homo sapiens
Source: Enrichr library Disease Perturbations from GEO
Set type: genes differentially expressed in disease samples or models against controls
Resource: http://www.ncbi.nlm.nih.gov/geo/

Up-regulated or higher (431):
A2M, ABHD2, ABI3BP, ABLIM1, ACTC1, ACTR3, ADGRL4, AHR, AKR1C1, AKR1C2, AKR1C3, ALDH1A1, ALDH1B1, ALPK2, ANGPT2, ANGPTL2, ANKRD1, ANKRD2, ANKRD36BP1, ANXA1, ANXA2, APOC1, APOL1, APOL6, APP,
ARHGDIB, ARHGEF12, ARL6IP1, ARPC3, ARPP21, ASAP1, ASPN, ATE1, ATP1A1, ATP1B4, ATP2B4, B2M, B4GALT5, BGN, BHLHE40, BIRC3, BTG2, BTN3A1, BTN3A2, BTN3A3, C12orf75, C1QB, C1QC, C1QTNF9, C1R,
C1S, C3, CA3, CALD1, CAMK2D, CASQ2, CAV1, CAVIN3, CCDC141, CCDC80, CCL2, CCL5, CCN1, CCN2, CD14, CD163, CD248, CD44, CD52, CD53, CD68, CD74, CD9, CDKN1A, CDR1,
CES2, CFH, CHP1, CHRNA1, CHRND, CHRNG, CILP, CKB, CLIC1, CLIC4, CNN3, COL19A1, COX4I2, CPNE8, CRIM1, CTXN3, CXCL10, CXCL9, CYB5R1, CYBB, CYBRD1, CYLD, CYREN, CYTOR, DAB2,
DCLK1, DCN, DDAH1, DDX3Y, DHX33, DNAJA4, DND1, DOCK9, DPYSL2, DTX3L, ECM2, EEF1A1, EFCAB7, EFEMP1, EFL1P1, EIF1AY, ELOVL5, EMCN, EMP1, ENAH, EPB41L3, EPS8, ERRFI1, ESRRG, ETS2,
EVI2B, EXOSC7, F13A1, F2R, FABP4, FABP5P3, FBN1, FBXO30, FCGR2B, FCGR3A, FLJ45825, FN1, FRK, GADD45A, GBP2, GBP3, GBP4, GBP6, GIMAP2, GIMAP4, GIMAP7, GK, GMFG, GNG11, GOLGA6B,
GPSM2, GPX3, GRAMD2B, GRB14, GUCY1A1, GXYLT2, GZF1, GZMA, GZMK, H19, H2BC12, HCP5, HDHD2, HEG1, HIF1AN, HLA-A, HLA-B, HLA-C, HLA-DMA, HLA-DMB, HLA-DPA1, HLA-DPB1, HLA-DQB1, HLA-DRA, HLA-DRB3,
HLA-E, HLA-F, HLA-G, HLA-H, HLA-J, HMOX1, HSD17B8, HSPB6, ID2, IFI16, IFI27, IFI27L2, IFI44, IFI44L, IFI6, IFIH1, IFIT2, IFIT3, IFIT5, IFITM1, IFITM10, IGF1, IGHD, IGKC, IL2RG,
INPP4B, INS-IGF2, IQGAP1, ISG15, ITGA6, ITGAV, JCHAIN, KIF2A, KLF7, KPNA2, LAMA2, LAMA4, LAMB1, LAPTM5, LBP, LCP1, LDB2, LDHB, LGALS3BP, LGMN, LINC00654, LOC100127886, LOC100128288, LPAR1, LPCAT3,
LRRC17, LUM, LYZ, MAGED1, MAGED2, MAP1A, MCU, MED17, MFAP5, MGP, MICA, MIR133B, MIR186, MIR198, MIR206, MLLT11, MRC1, MRPL50, MS4A6A, MSN, MT1JP, MT2A, MUSK, MX1, MYADM,
MYBPH, MYCT1, MYH3, MYH8, MYH9, MYL3, MYL9, MYO1B, MYOF, MYOG, MYOM3, MYOZ2, NABP1, NAIP, NANS, NCAM1, NCEH1, NDNF, NDUFAF1, NES, NFIL3, NMRK2, NNMT, NR4A2, NRP1,
NSF, NTN4, NUP93, OSBPL8, OSMR, OTUD1, OXCT1, P2RY14, P4HA1, PABPC1, PADI2, PARP14, PARP9, PCDHB14, PCDHB15, PCOTH, PDIA3P1, PDK4, PEA15, PEAK1, PECAM1, PFKFB2, PFN2, PI16, PIK3R3,
PITPNB, PITPNC1, PLA2G10, PLA2G2A, PLAAT4, PLSCR1, PLTP, PMS2P1, POSTN, PPIH, PPP1R1C, PREPL, PRG4, PRKCH, PRRX1, PRUNE2, PSMB8, PSMB9, PTPRC, RAMP2, RBPMS, RCAN2, RERG, RGS2, RGS5,
RIMKLB, RNASE6, RNU1-28P, RNU1-3, RNU5E-1, RNU6ATAC, RPS4Y1, RRAD, RSAD2, RUNX1, RYR3, S100A10, S100A11, S100A4, S100A6, S100A8, SAA1, SAA2, SAMD9L, SAP30L, SASH1, SAT1, SCARNA13, SCD, SDC2,
SDC4, SDCBP, SEMA3C, SERPING1, SESN3, SFRP4, SLC38A1, SLPI, SNORA21, SNORA24, SNORA28, SNORA55, SNORD114-26, SNORD1C, SNORD30, SNORD38B, SNORD45C, SNORD75, SNX7, SP100, SPARC, SPARCL1, SPATS2, ST6GAL1, STAT1,
STEAP4, SVEP1, SYNJ2BP, TAP1, TBC1D2B, TCF4, TECRL, TES, TGFB2, TGFBI, THBS1, THBS4, TIMP1, TLR4, TM4SF1, TMEM140, TMEM176A, TMEM50A, TMSB10, TMSB4X, TMSB4XP6, TMT1B, TMX3, TNC, TNFRSF21,
TNFSF10, TNNT2, TRIM16L, TRIM38, TUBA1A, TUBA1C, UBE2L6, UCHL1, UFM1, USP54, VCAN, VHRT, VIM, VSIG4, WARS1, WIPF1, WSB1, XIRP1, XPO4, ZC3HAV1, ZEB2, ZFAND1, ZFP36L1, ZNF141, ZNF506,
ZNF512, ZNF555, ZNF556, ZNF717, ZNF805, ZNFX1

Down-regulated or lower (169):
SCARNA8, TLE1, IER3IP1, EEF2K, POLR2J, ACVR1, HBEGF, CMBL, DHFR, SNORD115-32, ARL2BP, GPD1, ZDHHC2, GREM2, ARHGEF6, LINC00310, MSRB3, MYBPC2, APIP, GYPC, LOC388022, PRPS1, UNC13B, SHISA2, IRF2,
HES1, CENPV, ABTB2, MBTD1, LOC1720, SIVA1, NIBAN1, PFKFB1, H2AZ1, LMOD1, ISY1, FAM86C1P, SNORD78, MIR30E, HOXC9, LOC100130876, RPL3L, NAMPT, RNF157, MSS51, GPD2, SNORD59B, MACROD1, FSD2, MTHFS,
ATP23, HOXC10, FYB2, RASA4CP, SNORA3B, MYH1, PGM2L1, CEP85L, LOC100131860, PRPF18, MIR29C, HCN1, SNORD116-12, RGS10, DOK5, CHAF1B, KCNS3, MLF1, NTAN1, GRB10, FHL3, GADD45G, MIR103B2, TSLIG2, C14orf39,
HRAS, CIB2, TMEM208, SLC1A4, MYORG, METTL21EP, RHOBTB1, SERTAD3, DHRS7C, BPGM, MIR30C2, ST3GAL3, SELENOW, OR7E5P, LRRC14B, AQP4, PVALB, RNFT1, PAM16, VMO1, ZDBF2, NQO2, GAGE2E, ING2, HJV,
ARL8A, CALML6, ADSS1, UTP11, RAB1B, GSTT1, PSTPIP2, NKAIN1, EEF1B2, STH, GGT7, FLJ31715, PPP3R1, SLFN12L, TSPAN8, SKIL, RIDA, TMEM266, YPEL2, SNORD116-28, NEDD4, ATRNL1, ADSL, ASB15, H1-2,
NT5C1A, ACADL, CDC26, C18ORF21, ST20, DCUN1D1, ATP2B2, DENND2C, TUBB2A, NREP, SNORD113-3, DENND10, NUDT4, QRSL1, RXRG, ART3, SNORD5, PMS2P3, CD38, CALML4, MAOA, CCDC59, MSTN, LRRC66, SCUBE2,
MIR99A, PRKAG3, CCNG1, NEK10, NEDD1, CA14, GADL1, ATP2A1, OAT, SNORD63, COA6, DDX23, SH3RF2, SERPINE2, SMCO1, RAD23A, TTC32, IRS1, PDCL3

Gene set: inclusion body myositis DOID-3429 human GSE48280 sample 706
Study: GSE48280
